Organism: Homo sapiens
Source: Harmonizome dataset CMAP Signatures of Differentially Expressed Genes for Small Molecules
Set type: small molecule perturbation
Association: gene-small molecule associations by differential expression of gene following small molecule perturbation
Measurement: gene expression by microarray

Increased expression (99):
- AP4E1 (adaptor related protein complex 4 subunit epsilon 1)
- IDUA (alpha-L-iduronidase)
- CD40 (CD40 molecule)
- GNA11 (G protein subunit alpha 11)
- RPS6KA2 (ribosomal protein S6 kinase A2)
- HOXC8 (homeobox C8)
- CUL4B (cullin 4B)
- SLC35F5 (solute carrier family 35 member F5)
- RASAL2 (RAS protein activator like 2)
- CEP162 (centrosomal protein 162)
- QKI (QKI, KH domain containing RNA binding)
- BAIAP2 (BAR/IMD domain containing adaptor protein 2)
- SPTAN1 (spectrin alpha, non-erythrocytic 1)
- BRF1 (BRF1 general transcription factor IIIB subunit)
- ABCD1 (ATP binding cassette subfamily D member 1)
- TIMM8A (translocase of inner mitochondrial membrane 8A)
- WSCD1 (WSC domain sialate O sulfotransferase 1)
- B3GNT3 (UDP-GlcNAc:betaGal beta-1,3-N-acetylglucosaminyltransferase 3)
- CEP135 (centrosomal protein 135)
- GRM1 (glutamate metabotropic receptor 1)
- ARHGDIB (Rho GDP dissociation inhibitor beta)
- ERG28 (ergosterol biosynthesis 28 homolog)
- NR2C1 (nuclear receptor subfamily 2 group C member 1)
- TINF2 (TERF1 interacting nuclear factor 2)
- SOS2 (SOS Ras/Rho guanine nucleotide exchange factor 2)
- MYBPC3 (myosin binding protein C3)
- CTSF (cathepsin F)
- PPP1R14D (protein phosphatase 1 regulatory inhibitor subunit 14D)
- HUWE1 (HECT, UBA and WWE domain containing E3 ubiquitin protein ligase 1)
- BMP4 (bone morphogenetic protein 4)
- TCF3 (transcription factor 3)
- ATN1 (atrophin 1)
- AMT (aminomethyltransferase)
- HNRNPDL (heterogeneous nuclear ribonucleoprotein D like)
- ITGA8 (integrin subunit alpha 8)
- MEF2D (myocyte enhancer factor 2D)
- SHARPIN (SHANK associated RH domain interactor)
- HPSE2 (heparanase 2 (inactive))
- THRA (thyroid hormone receptor alpha)
- RPLP2 (ribosomal protein lateral stalk subunit P2)
- HIGD2A (HIG1 hypoxia inducible domain family member 2A)
- DOK4 (docking protein 4)
- VPS13D (vacuolar protein sorting 13 homolog D)
- TSNAXIP1 (translin associated factor X interacting protein 1)
- UBOX5 (U-box domain containing 5)
- POLL (DNA polymerase lambda)
- LUZP1 (leucine zipper protein 1)
- NGLY1 (N-glycanase 1)
- KLK12 (kallikrein related peptidase 12)
- CRYGC (crystallin gamma C)
- PART1 (prostate androgen-regulated transcript 1)
- VASH2 (vasohibin 2)
- CNN1 (calponin 1)
- KANSL1L (KAT8 regulatory NSL complex subunit 1 like)
- PAQR6 (progestin and adipoQ receptor family member 6)
- INPP5J (inositol polyphosphate-5-phosphatase J)
- COL4A1 (collagen type IV alpha 1 chain)
- TSSK2 (testis specific serine kinase 2)
- TXNL4A (thioredoxin like 4A)
- KCNF1 (potassium voltage-gated channel modifier subfamily F member 1)
- DRC11 (dynein regulatory complex subunit 11)
- IL5RA (interleukin 5 receptor subunit alpha)
- TRAK1 (trafficking kinesin protein 1)
- EIF2S2 (eukaryotic translation initiation factor 2 subunit beta)
- TRIB2 (tribbles pseudokinase 2)
- UBTD1 (ubiquitin domain containing 1)
- HBS1L (HBS1 like translational GTPase)
- OAS1 (2'-5'-oligoadenylate synthetase 1)
- AZGP1 (alpha-2-glycoprotein 1, zinc-binding)
- KCNS1 (potassium voltage-gated channel modifier subfamily S member 1)
- SLC5A5 (solute carrier family 5 member 5)
- CILK1 (ciliogenesis associated kinase 1)
- ATP9A (ATPase phospholipid transporting 9A)
- FLJ22184
- PLSCR3 (phospholipid scramblase 3)
- NIPAL2 (NIPA like domain containing 2)
- AQP9 (aquaporin 9)
- SYNC (syncoilin, intermediate filament protein)
- TPD52 (tumor protein D52)
- CXCR4 (C-X-C motif chemokine receptor 4)
- TTC28 (tetratricopeptide repeat domain 28)
- BAZ1B (bromodomain adjacent to zinc finger domain 1B)
- RAD54L2 (RAD54 like 2)
- YY1 (YY1 transcription factor)
- PPM1F (protein phosphatase, Mg2+/Mn2+ dependent 1F)
- MAST3 (microtubule associated serine/threonine kinase 3)
- IRF2BP1 (interferon regulatory factor 2 binding protein 1)
- ACOX1 (acyl-CoA oxidase 1)
- APOL2 (apolipoprotein L2)
- ERMAP (erythroblast membrane associated protein (Scianna blood group))
- KCNN4 (potassium calcium-activated channel subfamily N member 4)
- KANSL3 (KAT8 regulatory NSL complex subunit 3)
- PBX2 (PBX homeobox 2)
- SYMPK (symplekin scaffold protein)
- TRMT2A (tRNA methyltransferase 2A)
- SPPL2B (signal peptide peptidase like 2B)
- WDR25 (WD repeat domain 25)
- PTPN22 (protein tyrosine phosphatase non-receptor type 22)
- FST (follistatin)

Decreased expression (96):
- CBR4 (carbonyl reductase 4)
- ASB7 (ankyrin repeat and SOCS box containing 7)
- CIDEC (cell death inducing DFFA like effector c)
- PLD3 (phospholipase D family member 3)
- SECTM1 (secreted and transmembrane 1)
- DNMBP (dynamin binding protein)
- PUS7L (pseudouridine synthase 7 like)
- ACTR8 (actin related protein 8)
- KMT5A (lysine methyltransferase 5A)
- OSGEPL1 (O-sialoglycoprotein endopeptidase like 1)
- CFD (complement factor D)
- ZNF586 (zinc finger protein 586)
- PCSK7 (proprotein convertase subtilisin/kexin type 7)
- MBIP (MAP3K12 binding inhibitory protein 1)
- MRNIP (MRN complex interacting protein)
- QTRT1 (queuine tRNA-ribosyltransferase catalytic subunit 1)
- H2BC4 (H2B clustered histone 4)
- MTHFS (methenyltetrahydrofolate synthetase)
- THOP1 (thimet oligopeptidase 1)
- TRPC4AP (transient receptor potential cation channel subfamily C member 4 associated protein)
- TXLNG (taxilin gamma)
- C5 (complement C5)
- NES (nestin)
- SPIDR (scaffold protein involved in DNA repair)
- MTNAP1 (mitochondrial nucleoid associated protein 1)
- FHIP2B (FHF complex subunit HOOK interacting protein 2B)
- GATB (glutamyl-tRNA amidotransferase subunit B)
- SLC25A23 (solute carrier family 25 member 23)
- BAK1 (BCL2 antagonist/killer 1)
- INO80D (INO80 complex subunit D)
- METTL16 (methyltransferase 16, RNA N6-adenosine)
- MTMR11 (myotubularin related protein 11)
- TPST2 (tyrosylprotein sulfotransferase 2)
- MORC4 (MORC family CW-type zinc finger 4)
- FNTB (farnesyltransferase, CAAX box, subunit beta)
- GLS2 (glutaminase 2)
- AKR1C3 (aldo-keto reductase family 1 member C3)
- SND1-IT1 (SND1 intronic transcript 1)
- MBTD1 (mbt domain containing 1)
- SYTL2 (synaptotagmin like 2)
- TOE1 (target of EGR1, exonuclease)
- NR1H2 (nuclear receptor subfamily 1 group H member 2)
- BCOR (BCL6 corepressor)
- TLN1 (talin 1)
- SNRPC (small nuclear ribonucleoprotein polypeptide C)
- MIS18BP1 (MIS18 binding protein 1)
- LYRM9 (LYR motif containing 9)
- MUTYH (mutY DNA glycosylase)
- GDAP1 (ganglioside induced differentiation associated protein 1)
- HPSE (heparanase)
- TCTN2 (tectonic family member 2)
- RBM41 (RNA binding motif protein 41)
- OSMR (oncostatin M receptor)
- FADS3 (fatty acid desaturase 3)
- EXOC5 (exocyst complex component 5)
- ZNF211 (zinc finger protein 211)
- NECAB3 (N-terminal EF-hand calcium binding protein 3)
- MOSPD3 (motile sperm domain containing 3)
- ARMC6 (armadillo repeat containing 6)
- NCAM2 (neural cell adhesion molecule 2)
- RFTN1 (raftlin, lipid raft linker 1)
- ARL15 (ARF like GTPase 15)
- ZNF747 (zinc finger protein 747)
- TSPAN1 (tetraspanin 1)
- PLEKHO1 (pleckstrin homology domain containing O1)
- FURIN (furin, paired basic amino acid cleaving enzyme)
- GPX2 (glutathione peroxidase 2)
- BMERB1 (bMERB domain containing 1)
- ZFP30 (ZFP30 zinc finger protein)
- ENTPD5 (ectonucleoside triphosphate diphosphohydrolase 5)
- TAF1A (TATA-box binding protein associated factor, RNA polymerase I subunit A)
- GABPA (GA binding protein transcription factor subunit alpha)
- LAMA3 (laminin subunit alpha 3)
- FBRS (fibrosin)
- FAM114A2 (family with sequence similarity 114 member A2)
- IL12RB1 (interleukin 12 receptor subunit beta 1)
- C1orf35 (chromosome 1 open reading frame 35)
- SUPT3H (SPT3 homolog, SAGA and STAGA complex component)
- MBTPS2 (membrane bound transcription factor peptidase, site 2)
- PARD6A (par-6 family cell polarity regulator alpha)
- TCTA (T cell leukemia translocation altered)
- AXIN1 (axin 1)
- MICALL2 (MICAL like 2)
- EDC3 (enhancer of mRNA decapping 3)
- ZDHHC14 (zDHHC palmitoyltransferase 14)
- DCTN4 (dynactin subunit 4)
- IL17RA (interleukin 17 receptor A)
- FUZ (fuzzy planar cell polarity protein)
- PARPBP (PARP1 binding protein)
- PGGT1B (protein geranylgeranyltransferase type I subunit beta)
- AKAP12 (A-kinase anchoring protein 12)
- GNG4 (G protein subunit gamma 4)
- IKZF5 (IKAROS family zinc finger 5)
- BAHD1 (bromo adjacent homology domain containing 1)
- F3 (coagulation factor III, tissue factor)
- ZNF767P (zinc finger family member 767, pseudogene)

Gene list: naltrexone-6241
